Set: Top Endothelial Cell-Expressed Genes In Humans And Mice PMID29892006
Species: Mus musculus
Database: Enrichr library HDSigDB Mouse 2021
Study: PMID:29892006
Set type: gene signatures collected for Huntington's disease research
Resource: https://www.hdinhd.org/

Genes (970):
Rpl38, Npc2, Slc12a2, Wwtr1, Sgk1, Nap1l1, Slc38a5, Ahnak, Sec14l1, Rpl21, Sfr1, Ubxn4, Nr3c1, Dynll1, Prex2, Timp3, Slc7a1, Dad1, Rapgef2, Ssr2, Slc31a1, Jak1, Atp2a2, Myl6, Gpm6a,
Rps6, Rpl14, Slc25a5, Park7, Nek7, Calcrl, Slc38a3, Dusp1, Pmaip1, Psma2, Slc7a5, Nfe2l2, Rpsa, Tor1aip2, Stard13, Pon2, Tjp1, Mtss1, Gimap6, Vdac3, Top2b, Eif4b, Rtn4, Tcf4, Dock9,
Vps29, Bgn, Rab6a, Snap25, Lama4, Rpl4, Mfsd2a, Bach1, Vapa, Nucks1, Ccni, Tiparp, Tek, Tuba1b, Eif4g3, Jcad, Pafah1b1, Tm4sf1, N4bp2l2, Marchf6, Cttnbp2nl, Aplp2, Myo9a, Rnf19a, Tspan13,
Cavin1, Rpl22, Ccny, mt-Nd5, Pdia6, Mcl1, Fosb, Sash1, Nfib, U2surp, Rbbp6, Fzd6, Gnai2, Klf4, Ets2, Ssr3, Cap1, Mindy1, Plxna2, Cfhr4, Fus, Alas1, Nucleolin, Klf3, Mgll,
Hectd1, Arglu1, Hmcn1, Tmem59, Dlc1, Wdr1, Serf2, Tpm1, Cox4i1, Cast, Copb1, Rps16, Clic4, Fcgrt, Scp2, Tpr, mt-Co1, Dstn, Ubb, Gja1, Sar1a, Cct5, Tgfbr2, St13, Add1,
Itm2b, Bhlhe40, Elf1, Gpd2, Zfhx3, Cav1, Ccnt2, Skp1, Pdcd10, Ubr5, Tmed5, Ivns1abp, Eif5, Rpl35a, Atp1b3, Gnb4, Rgs12, Sbds, Gsk3b, Glg1, Ppp6r3, Atf4, Cpne3, Tuba1a, Robo4,
Srgn, Rbm5, Sod1, Kank3, Rack1, Arf6, Hsp90ab1, Pabpc1, Sptbn1, Cct8, B4galt1, Abcg2, Lamp1, Cobll1, Skil, Golim4, Tcf12, Enpp2, Crebbp, Sdcbp, Crip2, Wfdc1, Tfrc, Afap1l1, Clip1,
Garre1, Hspa9, Jmjd1c, Lrp8, Lef1, Atp6v1a, Psma7, Ptbp3, Spock2, Rpl18a, Aff4, Ebf3, Crim1, Med13, Pcf11, Tspan5, Srsf2, Dag1, Hip1, Myo6, Rasgrp3, Plk2, Csde1, Nr4a1, Sub1,
Usp53, Arf4, Lgals9, Sec62, Actg1, Ptprg, Tmsb10, Hadha, Lpp, Rsu1, Tcp1, Rpl37a, Coxfa4, Slc2a1, Picalm, mt-Cytb, Itpr1, Ahcyl1, Sat1, Pja2, Hnrnph1, Cope, mt-Nd4, Tnpo1, Psma6,
Sos1, Lpar6, Psmb4, Nisch, Srek1, Ddx17, Sqstm1, Brd2, Lipa, Zmynd11, Serinc5, Tnfrsf19, Nfkbiz, Rnf213, Slc30a1, Gnb1, Efna1, Atp6v1g1, Pan3, Ankrd12, Eif4a3l1, Add3, Rpl11, Cpe, Mef2a,
Ywhag, Rbm39, Esam, Rplp0, Slc16a4, Tmx4, Macf1, Sf3b1, Wnk1, Luc7l3, Vtn, Kif5b, Med13l, Flnb, Cgnl1, Wls, Zeb1, mt-Nd6, Rad21, Rhoa, Ssb, Ctnnb1, Tpp1, Cox6b1, Rtn3,
Tob1, Xrn1, Mdh1, Ppp1cb, Angpt2, Nptn, Prkar1a, Ppp1r15b, Egfl7, Epha4, Zdhhc20, Eif3h, Pde8b, Rplp2-ps1, Hp1bp3, Cavin2, Tpm3, Foxp1, Nsd1, Ptprb, Rpl3, Igf1r, Tm9sf3, Txnip, Vamp3,
Morf4l1, Phip, Dpysl2, Pum2, Gdi2, Eif3k, Rpl8, Ccnd2, Dhx9, Mpzl1, Eogt, Rab14, Rgs4, Hnrnpa3, Fstl1, Klf7, Serinc3, Zbtb38, Luzp1, Arpc2, Cr1l, Fnbp1l, Jund, Gpcpd1, Eef1a1,
Uqcrh, Hspa5, Xiap, Vim, Ifitm2, Rab2a, Map1lc3b, Zkscan1, Atxn7l3b, Tpi1, Eef2, Aldoa, Kmt2e, Rpl30, Ubr1, Naca, Selenok, Hnrnpa1, Cdkn1a, Net1, Nostrin, App, Ddx6, Btg2, Prom1,
Ywhab, Apold1, mt-Nd1, Dnm3, Ddx3x, Mbp, Hsp90aa1, Mbnl1, Rpl13a, Nbeal1, Fos, Kif1b, Oga, Hif1a, Rab11a, Gpx1, Ptp4a2, Srsf6, Gabarap, Ndufb11b, Mapre2, Cldn5, Dab2, Cox6c, Tram1,
Uba2, Laptm4a, Ctsb, Birc6, Malat1, Capns1, Rpl10-ps3, Marcks, Psme1, Tax1bp1, Nrep, Rpl32, Ccdc88a, Stt3b, Bzw1, Pfdn5, Lima1, Ostc, Arhgap5, Slc38a2, Tgoln2, Tnfaip3, Amotl1, Strn3, Mapre1,
Setd5, Ly6e, Vps35, Iqgap1, Apod, Serinc1, Atp1a1, Osmr, Sh3bgrl, Pde4b, Wsb1, Pkm, Sec31a, Trip12, Gapdhrt2, Pcbp2, Sdf4, Fkbp1a, Csnk1a1, Dnajb1, Pak2, Ppp1r15a, Dynlt3, Cyfip1, Jun,
Anxa7, Adm, Rpl37rt, P4hb, Nampt, Zfp36, Ablim1, Cox7b, Kmt2c, Epas1, Itsn2, Rps3, Rbms1, Bnip3l, Thoc2l, Arf1, Flt1, Cd2ap, Ctdsp2, Hipk3, Ddx5, Hbegf, Dock1, Dennd5a, Apbb2,
Ubc, Cxcl12, Rps27, Actn4, Dhx15, Ctsl, mt-Nd2, Nrp1, Sema6a, Dazap2, Anxa2, Nckap1, Cdc42bpa, Bnip2, Sbno1, Csrp2, Pdcd4, Sh3bgrl3, G3bp2, Huwe1, Selenow, Cav2, Ifi27l2b, Chd6, Esd,
Ro60, Nid1, Arl4a, Rgcc, Ywhae, Zc3hav1, Ebf1, Tmod3, Gnaq, Rb1cc1, Ppp1r12a, Eef1b2, Itgb1, Srp14, Itga1, Prrc2c, Tmem245, Ran, Sparc, M6pr, Rgs5, Tmed7, Psmb1, Arhgap31, Map4k4,
St3gal6, Cpt1a, Eif3a, Rps13, Rpl12, Ddx3y, Ewsr1, Saraf, Swap70, Hook3, Usp34, Tns1, Arhgef2, Mef2c, Dnajc10, Tsc22d1, Utrn, Ktn1, Fth1, Pomp, Nfia, Brk1, Morf4l2, Rpl27a, Mprip,
Hmgcs1, Atrx, Yes1, Ldha, Cd81, Paics, Tdrp, Srsf5, Hmgcs2, Ifi44, Rpl7a, Nfat5, Acvrl1, Bcap31, Eif4a2, Dnajc3, Ldhb, Mecom, Rasa1, Eif3e, Hnrnpu, Xpr1, Pdlim5, Gpbp1, Hnrnpc,
Stom, Ptn, Cltc, Sp1, Ctnna1, Apcdd1, Slc44a1, Stag2, Vcl, Fn1, Ccdc141, Nktr, Pdia3, Mapk1, Septin4, Tmem50a, Map4, Enc1, St8sia4, Osbpl9, Actb, Ppfibp1, Rps24, Cox6a1, Ank2,
Ccser2, Erg, Dmd, Gpm6b, Vwf, Hbp1, Selenot, Slc1a3, Rbm3, Gng11, Rpl5, Pls3, Klf9, Itga6, Canx, Sec61a1, Clic5, Hsbp1, Tacc1, Ybx1, Cox7a2, Srsf7, Rps5, Cald1, Id2,
Eif4g2, Gas5, Lamp2, Capn2, Rps11, Dusp6, Pitpnb, Hspa8, Anxa1, Prkd3, Sptan1, Ywhah, Nrip1, Plcb4, Cyyr1, Rhoj, Nedd4, Psmc3, Baz2b, Rpl10a, Prdx1, Rps25, Prkacb, Dram2, Bsg,
Tagln2, Clu, Rap1b, Spag9, Rbms3, Slc1a2, Hsp90b1, Adipor2, Clk1, Cst3, Marchf7, Icam2, Tspan14, Ash1l, Prnp, Rbm25, Selenop, Ramp2, Dync1i2, Xrn2, Son, Ptma, Tnfaip1, Emp2, Map1b,
Kdr, Cnbp, Rpl34, Eno1b, Rps23, Calr, Sri, Insr, Mrtfb, Itih5, Plat, R3hdm1, Fermt2, Psmc6, Atp5pb, Slc22a8, Nfe2l1, Pik3c2a, Rock1, Rps27a, Sparcl1, Tmbim6, Btf3, Tmem123, Capza2,
Myo1b, Golgb1, Rps9, Akap9, Smarca2, Hmgb1, Gnai3, Rps7, Rpn1, Polk, Anapc5, Yme1l1, Egr1, Reep3, Ptk2, Chmp3, Uba1, Septin2, Ptprm, Tpt1, Wac, Slco2b1, Zc3h13, Sorbs2, S1pr1,
Slc3a2, Serpine2, Mga, Calm1, Msn, Ctsh, Slc39a10, Sipa1l2, Cbx5, Nono, Ankrd17, Ifrd1, Ttyh2, Pecam1, Tspan6, Gls, Mtpn, Akap12, Rac1, Cd34, H2az1, Rpl23, Snx3, Ndufb9, Rpl19,
Stx12, Rps19, Ccn1, Atox1, Rpl27, Ubl3, Crk, Tug1, Tmed10, Mkln1, Cct7, Nedd8, Cdc42, Hnrnpa2b1, Rps20, Sh3glb1, Itm2a, Ppia, Senp6, Ensa, Ece1, Abcc4, Slc39a8, Sgms1, Hnrnpk,
Srsf3, Myo10, Col4a1, Lmbrd1, Rps4x, Sfpq, Anxa5, Ogt, Ranbp2, Rsrc2, Ube2d3, Eif1, Bptf, Akr1a1, Tcf25, Elovl7, Neat1, Wasf2, Vmp1, Fli1, Ocln, Bclaf1, Actr3, Ifitm1, Btg1,
Pmp22, Pnisr, Slc6a6, Cpd, Cnot6l, Arpp19, Lbr, Adam10, Fau, Atf3, Pltp, Ywhaq, Slc16a2, Ube2h, Nsd3, Rps18, Ncor1, Wdr26, Igfbp7, Cflar, Cxcl3, Cd164, Serbp1, Calm2, Selenof,
Ano6, Snrk, Ubap2l, Heg1, Mtus1, Taldo1, Bmpr2, Podxl, Ndrg1, Eif3m, Nebl, Eci3, Lims1, Higd1b, Adamts1, Agfg1, Calu, Sem1, Gtf3c2, Abca1, Rock2, Sugt1, Tsc22d3, Nipbl, Ltbp4,
Rpl6, Sap18, Arl6ip1, Col4a2, Nxf1, Herpud1, Maoa, Srrm1, Myh9, Klhl5, Papolb, Cnn3, Kdm3a, Zfand5, Hint1, Fndc3b, Tmem204, Paip2, Mbnl2, Esyt2, Sp100, Srsf11, Edn1, Calm3, Syne2,
Tm9sf2, Csrnp1, Atp1a2, Abhd2, Pten, Cct3, Tbc1d4, Xist, B2m, Chmp5, Hdlbp, Plekhg1, Adipor1, Syt1, Kmt2a, Tspan7, Actr2, Rdx, Arl6ip5, Ap2m1, Eng, Ywhaz, Klf6, Taok1, Hipk1,
Palmd, Copb2, Vdac2, Slco1c1, Slc25a3, Mycbp2, Ifnar1, Fry, Arhgap29, Septin7, Il6st, Eif3i, Cdh5, Glul, Uqcrc2, Higd1a, Acly, Plp1, Nfkbia, Uaca, Ppp2ca, Cd93, Mapk6, Dnm1l, Ralgapa1,
Anxa3, Ppp2r5c, Lmo2, Rplp1rt, Ndufa5, Arhgef12, Limch1, Pkp4, Ptpn12, Ppp2cb, Pnrc1, Klf2, Slc25a4, Tmsb4x, Nrxn1, Rpl7, Rps8, Gatm, Fcho2, Ssr1, Slk, Akap13, Klf10, Jam2, Tpm4,
Hnrnpdl, Myl12b, Emcn, Slc16a1, Lamc1, Kcnq1ot1, Rpl31, Psap, Matr3, Ttc3, Leprot, Fmnl3, Ccnl1, Dnaja1, Syne1, Pitpna, Papola, Rhob, Rps12, Elob, Rab18, Cdc50a, Rbbp4, Pttg1ip, Dync1h1,
Ghitm, Mier1, Rps17, Mrfap1, Pnrc2, Clic1, Eps15, Ets1, Rps14, Rpl15, Npm1, Cdk11b, Efr3b, Tcn2, Icam1, Rpl13, Septin11, Slc40a1, Ccar1, Rpl9
